Gene set: methyl-salicylate
Species: Homo sapiens
Database: Harmonizome dataset LINCS L1000 CMAP Chemical Perturbation Consensus Signatures
Set type: small molecule perturbation
Association: gene-small molecule associations by differential expression of gene following small molecule perturbation
Measurement: gene expression by L1000 assay

Increased expression (302):
TCFL5, LHX6, CLSTN2, NRTN, NINL, PRKCH, RNF24, FMO2, FAM76A, SPOP, VPS35, ANKRD1, ZNF391, HAT1, KDM5B, TIMM22, SLC35F2, CTTN, MTX2, ULBP1, SLIT2, TPD52, ERG28, TCIM, GNAT3,
NFKBIB, ZC3H7B, MAPK13, OVOL2, ZNF460, DVL3, CDSN, UBE3B, JADE3, FAM90A1, PGAP2, NIPSNAP3B, OPTN, CEACAM4, GID4, ZDHHC14, COL15A1, NCK1, BMX, GGCT, HSD17B11, ANO2, EPOR, ZMAT5, VPS53,
SCGB1D2, MNAT1, GRK4, GJC1, XIC, ZNF780B, ABCA6, ALDH7A1, PARVA, MIS18A, TFCP2L1, CACNB2, MED31, PCDH7, MEA1, ACRV1, KRTAP5-8, MMP26, EMCN, SLC38A7, TBX2, HAO2, ALG8, ZFYVE9, EPS15,
LAMA2, ICA1, DUSP2, ZBED2, FDPS, TEX10, PPP1R9A, PTPN21, TDRKH, LAMA3, SRRD, SCAI, GRM5, ZNF324, RBM19, ALK, IL15RA, IL12A, TICAM1, TRAFD1, TDG, ISOC1, TNFSF9, ALDH1A2, PTK2B,
PLA2G7, GBP2, SCGB2A2, OTUB2, LZTS3, GNB5, EVL, TLK2, PRAMEF12, REXO2, ZSCAN9, GPATCH4, SLC37A4, TMEM120B, GNMT, XIAP, XKR8, VWF, HPGD, OR2S2, PPARG, H3-4, IFNG, SLC6A1, DEDD,
TLCD3A, R3HDM4, GMPS, CCT8, OTUD3, UPF2, MLF2, STX17, HSD17B3, LINC01278, KCTD14, BMAL2, TSBP1, DRAM1, KATNA1, AFM, TMEM183A, ABI1, SPRY1, TESK2, ARL15, URB1, ANKRD40, TUBA8, STIMATE,
ANO1, CMAS, RAD51B, GLT8D2, ARHGEF3, NFIC, MN1, ACOX3, TMPRSS11D, PZP, SULT1C2, KLK13, NTM, FSHR, GCA, TGIF1, LYST, VPS13A, STAMBPL1, FAR2, GPX5, RAMP2, KCNC3, GALR1, ENSA,
CCNP, CEP112, PARVB, PTPRT, IRAG2, CUBN, ENAH, NCK2, FBXW7, C1orf216, NFYC, GDPD3, ARHGAP25, RAPGEF4, CXCL9, CCND3, MON1B, PTENP1, SOD1, KIF26B, DYNC1I2, CFLAR, SOCS7, MRPS10, QPRT,
FXYD1, IGF1, CD9, RGL1, SMS, SLC22A14, KLHL23, PSORS1C1, FURIN, LSS, YTHDC2, AGPS, PIGL, CYP2C18, KRT75, C2CD2, DNAJC10, PTPN7, HERC2P3, KDM4D, CACYBP, OPCML, PHYH, ASAH1, TMSB10,
DUSP14, SCGB2A1, EXOC2, CDK10, EDDM3B, CXCR1, UTS2, ARNT, LPP, ARHGAP26, GLO1, GRIN2B, KDSR, NCALD, CDS2, TCTN1, CHRM5, ASIC2, TFF1, TMEM41B, ADGRF5, SLCO4A1, PLSCR3, RHEBP1, RALA,
MTMR3, CD6, MMP20, GBA1LP, METAP1, SYN3, VIPAS39, GPRASP3, PPP2R1B, SFT2D2, KIR2DL4, RORB, SLC22A2, RPAIN, BDH2, PRDM4, SIN3B, ADAM2, PCYT1B, DENR, GJA4, TGFA, ADAM29, CD5L, TRMT112,
SNRPB, SEC61A2, KLHL29, FBXO41, CTSE, ACYP1, GLRB, NFATC4, CYP2R1, TGFB3, BTG4, MYCBP2, CEL, KRT9, CPSF4, HIP1, MRPS18C, PCDHA6, DHRS7B, SLC12A6, HOXD9, ARPC3, CDH1, MS4A5, ITPA,
ADGRA2, RNF39

Decreased expression (323):
TERT, MAP2K5, RPS4Y1, TMX2, CSNK1A1, RNF128, MRPS2, MDH2, AKT1, TGFBI, DCUN1D4, B2M, RHOA, GRAP2, RPS20, CRK, PGAM1, GALT, AMELY, RUVBL1, CD101, SAMD9, ETV1, IGFALS, MRPS16,
ARFGEF2, PGD, TBXAS1, ELP1, LRPPRC, PLOD2, EPHB1, METTL17, CCR6, FLT3LG, BAG5, CLDN4, VEZF1, R3HDM1, CKAP2, LUZP4, SOX2, MARK3, FOCAD, NDST2, ATP5F1A, TYW1, STOML2, FRK, PUF60,
TMEM8B, MMP13, CDX2, STEAP1B, QKI, MAG, IMMT, SCIN, KCNQ1, CD14, ZNF208, RRM2, FAM182A, DCTN3, TWIST1, WDR91, DNAJA3, MMP15, PARG, MARCKS, SCRG1, SLC26A4, POU3F4, HMGXB4, UQCRC2,
SLC16A7, DLD, ADPGK, TPPP, TUBGCP2, PLEKHA4, TOGARAM1, SUPT16H, IL11RA, CRX, BCL11A, HTR6, TPM2, NFASC, NCOA3, PMPCB, ASIC4, STMN4, DDX19A, DOCK10, PSMB8, CNPY4, ENTPD2, ROM1, TUFM,
PDX1, ELOA2, SCGN, GBX2, EPHX2, DYNC1H1, EXTL1, GRHPR, NUP160, KCNK2, KLF9, SRGN, NCOA2, SDR39U1, OR10C1, UTF1, CD2BP2, TNMD, SMG1, CLEC16A, EIF1AY, ZNF236, TLE6, PAQR4, ALDH3A1,
PIK3C3, STAB1, TDRD3, MAGI2, TBX6, RAB22A, XPC, CAMK2N1, GPM6B, CALML4, TMEM212, ATM, PQBP1, VSX1, CDH8, RAB11B, CA12, SPIB, MYH13, SLC52A1, WDR73, MTNR1A, ATP5MC1, KCTD3, ZIM2,
KRT8, SEC23A, ABCC2, PACSIN3, OPRM1, VCX2, UNC119B, MAP3K8, CRYGC, JAG1, AZI2, RPL21, NUSAP1, TMEM87A, TIMP2, MIA2, CANT1, COL2A1, BCL2L10, TLR7, MYBL1, GPHN, SDHA, ALDOC, COX5A,
FAM168B, TRIM14, SLC25A6, ATP11B, HAPLN1, DLEU1, GMEB1, CNOT1, SLC4A7, ELMO3, ALOX15, LGR5, CDC42BPB, PTPRZ1, RWDD1, RCBTB2, HR, TNFSF8, MKRN3, SGF29, NHERF1, MED4, NKAIN1, IK, NDUFB6,
ALOX5, CXCR3, SMAD6, CCDC57, RIPK1, SMARCD3, GIPC1, DRD4, GMPR2, SEMA3B, CHI3L2, ZSCAN5A, REC8, BTBD3, LINC01963, HSD17B8, RNF44, SCARA3, RAD21L1, FOXB1, POLH, MUSK, NDC1, KLK15, LRP8,
INHA, TTC31, ASGR1, MADCAM1, DNAI1, TM9SF2, TCL6, CCP110, PALS1, NUP205, UQCC1, MAEA, GCLM, ZNF365, VGLL3, IGF2-AS, P4HTM, RDH5, TNKS, CCL27, COX7A1, STMN2, PLSCR1, ATP12A, NDUFS4,
SSTR5, HTR7P1, SAMHD1, FCGBP, LCAT, NPY, CCR7, HELLS, ZBTB38, RB1, TBC1D29P, BICC1, POLG, KDM5D, EPO, SYNDIG1, NKX3-1, MTM1, CDC42EP1, GFAP, C3orf18, UGDH, SH2D1A, MRAP, PADI1,
ZFY, WSCD2, CCN2, CCL17, MYH7B, PSMB7, PSAP, CHCHD3, KIF22, CDK18, DAPK1, EML3, FAM53B, APOO, CSTF1, FH, RTF2, SPOCK1, PRPF8, URM1, SMARCA4, BAZ1B, CERT1, DPF3, IREB2,
ZNF385D, CD72, MEPCE, PPWD1, ABHD6, CNOT4, CPED1, EIF3D, VENTX, PLP2, POU4F1, INF2, PLPPR3, IL13, MAB21L4, TCF7, PHKG1, GVINP1, SREBF1, MIR22HG, C1GALT1, ASF1A, IKZF4
